Organism: Homo sapiens
Source: CM4AI KOLF21J CRISPRi Gene Perturbation Atlas, Harmonizome

Up-regulated genes (285):
TMEM230, APBB1IP, USPL1, HNRNPUL2, FDPS, TMEM106C, AANAT, PON1, B3GNT9, BTNL9, MTIF3, CHADL, ALLC, OR2A14, RCOR2, SRSF7, CRHR1, CPA2, LOX, NRGN, RBM17, NAXD, FIG4, NPM2, SFT2D1,
FAM89B, CFAP100, PTPRQ, FKBP6, LYPD4, ZNF366, LHFPL1, EIF3G, TMEM86B, HSPB6, SLC6A12, SMIM43, CCR6, BTNL8, TBC1D3I, FKBP4, WNK4, MLIP, TGM1, DLK1, GMFB, PRSS21, SCARB2, TMEM204, SARS2,
PARP10, CCN5, IL25, RBCK1, FSCN1, C4orf36, CD5L, PALM3, SEPTIN12, GJC2, FERMT3, PIP4K2A, ARHGAP20, NAT14, ADAM29, ACP4, SLC39A7, CDH5, OR1M1, SMPX, TTLL1, TUBB4B, HAVCR1, LY6G5C, PANK4,
PRPS1, H2BC1, CYP2D6, C1orf35, C10orf67, CHRNA10, PPY, ASB14, CFAP99, GPRC5D, CHAD, WDR33, OR52E5, MYL11, P2RX3, RNASE9, SLC30A1, CERS3, BAZ1A, MUSK, PCDHGA7, H4C12, TBC1D3B, MFSD6L, CRYBB3,
APOL2, CFAP97D2, SFR1, DDT, ITGB3, MYF5, DERPC, HES2, CAMLG, DIRAS3, CFAP43, ANGPTL7, PARP15, HSD17B2, TMEM196, BCAN, SNAP25, ADGRE3, C6orf120, SFXN3, ATOH1, ATP13A4, TCOF1, RAB40AL, XK,
DCST2, PEAR1, MTMR11, CXCR5, ASPA, RPS24, PSMB3, METTL22, KCNE4, ELAVL4, PCSK1, MS4A18, PCDHGA4, H4C1, NXPH3, RPS5, NIPSNAP3B, MMP12, SLC38A8, C8orf74, PRTN3, ABO, HSPB8, CFAP300, HEMK1,
MRPS12, ABCA8, ANP32B, GABRR2, PTGER4, LAMP5, CCDC9B, HAUS6, NCKAP1L, VDAC2, DRD2, PHGR1, ZNF575, CD80, CD22, TBX15, RSAD2, CLDN6, EIF4A1, DACT3, ATP2B1, RGCC, DUSP9, LRRN4CL, LRRN4,
SPATA9, WAS, ARL5C, SLC16A11, COX7A1, PDAP1, APOL1, NDST4, CLDN9, WFIKKN2, MBD2, AP3S2, PLCB2, NOTCH2NLR, SLC23A3, TEX29, OTOGL, UQCRHL, SPATA31G1, TOMM20, OPN1SW, NLRP6, CSDC2, ANKRD34A, OR2A12,
C6, MSC, TNFSF12, RRH, EVPLL, SCIN, VPS29, EIF2S3B, GATA4, ANKRD33, CRYBA4, SLC29A4, HLA-DOB, TMED6, EPB42, ARSF, CSF1R, SERPIND1, KCNJ5, ZSCAN31, RNASEL, ZAR1L, KCTD19, KCND1, NIM1K,
DMTF1, RGN, TGM6, ZNF648, RC3H1, TCF24, CISD2, RTRAF, DMTN, TMEM138, MGARP, FNDC8, ITLN2, GTF3A, KIN, CARNS1, ATP5MGL, SLC25A13, ISLR2, NYX, ZNF283, LRRC55, OPN5, LRRIQ4, PSD2,
EBI3, NPM1, H2BK1, VLDLR, TTC36, S100B, FAM181B, CFAP73, GFY, PRXL2C, NRSN1, TMIE, THOC6, RPS13, SOWAHC, TMPRSS11A, CDH18, GATA3, KRTAP4-1, CTXN2, DMP1, TSHZ1, MUSTN1, HCRTR2, KLK15,
CXCL1, DENR, OPRL1, AMER1, CSRP3, LHX6, CPZ, EMC6, MMRN2, GPR162

Silenced gene: C8G
